BD-18-XC74_10uM
Homo sapiens, Harmonizome dataset NIBR DRUG-seq U2OS MoA Box Gene Expression Profiles

Dose=10uM, Nitrendipine, L-Type Calcium Channel Blockers targeting CACNA1C, CACNA1S (Novartis, 4507)

Link: https://pubchem.ncbi.nlm.nih.gov/compound/4507
Set type: drug perturbation
Association: gene-drug perturbation associations by differential expression of gene following drug perturbation
Measurement: gene expression by RNA-seq

Increased expression (11):
- RPS9 (ribosomal protein S9)
- COX7C (cytochrome c oxidase subunit 7C)
- RPS11 (ribosomal protein S11)
- VPS28 (VPS28 subunit of ESCRT-I)
- HDAC5 (histone deacetylase 5)
- ATP6V0B (ATPase H+ transporting V0 subunit b)
- RPS5 (ribosomal protein S5)
- TIMP1 (TIMP metallopeptidase inhibitor 1)
- RPS28 (ribosomal protein S28)
- TMEM258 (transmembrane protein 258)
- YTHDC2 (YTH N6-methyladenosine RNA binding protein C2)

Decreased expression (4):
EPOR, YBX3, CSTF2, LRRC37B
